Organism: Homo sapiens
Source: Harmonizome dataset LINCS L1000 CMAP CRISPR Knockout Consensus Signatures
Set type: gene perturbation
Association: gene-gene associations by differential expression of gene A following perturbation of gene B
Measurement: gene expression by L1000 assay

Increased expression (249):
MAL, S100A7, PI3, KYNU, SPRR3, EIF1AY, CXCL8, RPS4Y1, IKBKE, OXA1L, KDM5D, CA2, RSL1D1, MAGEA3, RGS10, S100A9, RNASET2, AKR1B10, ATF3, CEMIP, KRT13, HACD3, CAMK2N1, NRN1, CSRP3,
SET, CCNG1, ATP6V1D, GPI, HSPD1, DEFB1, SPRR2B, MMP12, SLC16A1, IL1R2, PAN2, VSNL1, PTGER4, NMD3, HSPH1, DAZAP2, ENTPD1, PRPF4, HERPUD1, S100A8, HSPA8, EGR1, S100A10, ID3, GYPC,
SERPINB2, STC1, GALNT12, UCHL1, RALB, RHCG, CCNB1IP1, CHAC1, APEX1, BIRC3, NDUFB5, ANXA1, DDR2, CEACAM7, H2BC5, GNA13, LGALS13, LY6D, LCP1, FOXG1, KLK13, TOX, ATP5F1C, MARCKS, PADI2,
ZNF277, CXCL10, PSAP, SLC2A5, ERAP2, MAGEA12, NHERF1, GDI2, MPO, TSPAN7, AP1S2, LETMD1, PLPBP, KRT81, IGBP1, PRDX6, FZD6, ESD, GATD3, COX7A2L, SPRR1B, EVI2A, APOBEC3B, EXOC5, PRAME,
UQCRC2, HAUS4, SARS1, GLUL, CITED2, ANXA3, ERP44, SLC6A14, HOXB7, MRPL40, ADPRM, RGS4, ETHE1, PFDN5, NIPSNAP1, YIPF5, MYO1C, KLF4, NAB1, BMP7, MYL6B, ATG5, SLC25A46, POPDC3, NPM1,
CRNN, PRMT5, SPRR1A, REEP5, PSMD4, MED6, RGCC, DKK1, SLC39A14, LPAR6, EIF3H, MRPS33, HSP90AA1, PTK2, MTIF2, SMAGP, GPR65, ALDH5A1, PSMB7, CNN2, CHEK1, SKIC8, KPNA4, POU4F1, LCN2,
CD200, GPA33, ERLIN2, NCOA4, STXBP6, PGD, RGS20, GASK1B, TMPRSS11E, CLCA4, GMPR2, MAX, TYRP1, PPP6C, RPL14, AP1S1, TNFAIP3, LY96, ETFB, RPS5, SERPINB4, NDC1, CCT4, TNFSF10, AOC1,
TMPRSS4, SLC35A3, DNAJA1, CADM1, DAD1, DPH5, MRPL19, IL1RN, FGFBP1, PIGP, PSAT1, H2AC6, CD48, HSP90AB1, GNAQ, SNHG32, PAK1, FYB1, EIF2S2, ACP1, RIDA, CREB3L1, C14orf132, LZTS3, HSPE1,
SLC2A3, FHIT, EDN1, LAIR2, ATP10B, KLK12, NQO1, CD83, ADGRE1, PAH, LTA4H, ABCG2, HACD1, SNCAIP, ELAVL4, CDC42, TOMM20, SPINK5, SELENOT, CTTN, TARBP1, MRPL35, SATB2, ANKRD13C-DT, DRC9,
EIF3M, ISG20, CLDN10, RPL26, STAC, RNF114, DCTN4, PIP5K1B, DDX3Y, RMND1, AKT3, RBKS, AIM2, FOSB, ZFAND1, CDKN1A, PITX1, TREM1, ERGIC3, KRT6A, GREB1, DHRS2, ARHGAP15, SYNGR3

Decreased expression (249):
SSBP2, MAP7, CXCL14, SCGB2A2, AZGP1, DEGS1, PLAAT3, SMC1A, HOPX, SCGB1D2, TSPAN13, SELENOP, XIC, MGLL, STK26, CHRDL1, RNASE1, ADIRF, DCLK1, ARHGAP29, NNMT, SCUBE2, ANPEP, GAS1, CCL19,
FABP4, LIMCH1, COMP, KRT7, DAPK1, LDOC1, PDLIM3, SERPING1, RAPSN, CD36, AMIGO2, G0S2, PTPN13, AQP3, ADIPOQ, PMP22, PLK1, FASN, APOD, CYP1B1, MBL2, STAT3, CLU, SKIC2, ERG,
PDPK1, CLEC3B, ACSL1, PTP4A2, KIF13B, SEPTIN10, ADH1B, KANK2, PRKCZ, SLIT2, BRD4, SCGB2A1, EFNB2, PNKP, NDNF, THBS4, COL14A1, LTBP2, RBPMS, AGR2, CPM, KAZN, FBLN2, CHD4, EML3,
NVL, WDR7, KCND3, EIF1AX, FADS1, PPP1R1A, TMSB15A, SPINK2, RAMP1, SLC39A8, ELAC2, ELN, GUCY1A1, CCDC92, PBX3, MCUB, KRAS, CFH, GFOD3P, TGM2, GNA11, ENPP1, PLCB3, GAREM1, FRZB,
CTBP2, MTCL1, PDGFRA, MAST4, ITGBL1, NPTX2, MAOA, PLAAT4, PRKAR1A, ELK3, TIMM17B, CGA, LAMA5, HOXC6, ID4, LPCAT1, DNMT1, MAF, IRAK1, ZNF329, SLC1A1, ADRA2A, ACADVL, CYFIP2, DDX39A,
TGFBR3, REEP1, TIMP4, TOX3, EPCAM, ITPR3, RGL1, ADGRG2, RPS6KA5, KLC1, ESR1, NPY1R, SPON2, MAGED1, KRT17, PLA2G2A, MSN, LY6E, MMP9, ZSCAN18, CD320, ACTN4, PRKD2, COLEC12, STK10,
MMP19, SDC3, COX7A1, GUCY1B1, PPP1R14B, SIDT2, SLC29A1, DCN, MMP1, ENPP4, SYNE1, KIF5B, LUM, AGAP1, SPRY1, PIAS3, MCAM, APMAP, ABCG1, SH3BGRL, JCHAIN, NEFH, MYH11, ABCA2, STAG2,
PERP, SERPINI1, CRY1, RAB20, GPSM2, PLA2G7, CDH11, ADCY9, MICALL2, RAB40B, KCNE4, ISYNA1, ICAM2, MYO6, PIP, QPCT, NAPA, BAHCC1, CPT1A, TBC1D9, VARS1, KLF5, TPSAB1, ANGPTL2, PLTP,
CPB1, CTSK, OBSL1, KRT19, GOLIM4, MFAP2, SLC39A6, ZNF562, PLEC, MACROD1, ADAMTS3, ETNK1, FNDC3B, BAD, NAA15, TTC39A, F13A1, CDKN2A, IGF1, NFATC3, STAB1, TNK2, MLPH, PTGIS, TNNI2,
SUCO, PLIN1, NLGN4X, KRT23, DKFZP586I1420, RAB8A, CENPT, TBCD, PPARG, KANK1, AHR, NSD2, MAP3K5, CXCL13, MFAP5, AKT1, STK25, MMP7, PLPP3, MAP7D1, CCND2, CYB5A, ZZEF1, SLC30A1

Set: KMO
Link: https://ncbi.nlm.nih.gov/gene/8564
